Set: (-)-atenolol-6444
Species: Homo sapiens
Database: Harmonizome dataset CMAP Signatures of Differentially Expressed Genes for Small Molecules
Set type: small molecule perturbation
Association: gene-small molecule associations by differential expression of gene following small molecule perturbation
Measurement: gene expression by microarray

Increased expression (97):
- CYP2C9 (cytochrome P450 family 2 subfamily C member 9)
- RYR1 (ryanodine receptor 1)
- PLAG1 (PLAG1 zinc finger)
- TRD (T cell receptor delta locus)
- APOA1 (apolipoprotein A1)
- FAM171A1 (family with sequence similarity 171 member A1)
- FLJ11292
- SPDEF (SAM pointed domain containing ETS transcription factor)
- MX1 (MX dynamin like GTPase 1)
- PDIA2 (protein disulfide isomerase family A member 2)
- TFAP2B (transcription factor AP-2 beta)
- SMG7-AS1 (SMG7 antisense RNA 1)
- AFF1 (ALF transcription elongation factor 1)
- QSER1 (glutamine and serine rich 1)
- PDE6B (phosphodiesterase 6B)
- PTGFR (prostaglandin F receptor)
- SNTB2 (syntrophin beta 2)
- BTG2 (BTG anti-proliferation factor 2)
- IGFBP5 (insulin like growth factor binding protein 5)
- IL18BP (interleukin 18 binding protein)
- ZFTRAF1 (zinc finger TRAF-type and ring finger containing 1)
- ADAMTS20 (ADAM metallopeptidase with thrombospondin type 1 motif 20)
- EGOT (eosinophil granule ontogeny transcript)
- DSC1 (desmocollin 1)
- MYH6 (myosin heavy chain 6)
- ART1 (ADP-ribosyltransferase 1)
- AGPAT2 (1-acylglycerol-3-phosphate O-acyltransferase 2)
- EPM2A (EPM2A glucan phosphatase, laforin)
- AQP1 (aquaporin 1 (Colton blood group))
- WNT5B (Wnt family member 5B)
- RBFOX1 (RNA binding fox-1 homolog 1)
- LOXL2 (lysyl oxidase like 2)
- ATPAF2 (ATP synthase mitochondrial F1 complex assembly factor 2)
- PIGR (polymeric immunoglobulin receptor)
- CIZ1 (CDKN1A interacting zinc finger protein 1)
- TRIM22 (tripartite motif containing 22)
- KRT6B (keratin 6B)
- TUBA3C (tubulin alpha 3c)
- CD82 (CD82 molecule)
- CNOT4 (CCR4-NOT transcription complex subunit 4)
- KANSL3 (KAT8 regulatory NSL complex subunit 3)
- CDC42BPA (CDC42 binding protein kinase alpha)
- TNFRSF10C (TNF receptor superfamily member 10c)
- SLC24A1 (solute carrier family 24 member 1)
- MRTFA (myocardin related transcription factor A)
- NKX3-2 (NK3 homeobox 2)
- ACOT11 (acyl-CoA thioesterase 11)
- ZNF208 (zinc finger protein 208)
- C5AR1 (complement C5a receptor 1)
- KRIT1 (KRIT1 ankyrin repeat containing)
- CHRNB2 (cholinergic receptor nicotinic beta 2 subunit)
- PPP4R3A (protein phosphatase 4 regulatory subunit 3A)
- CXCR6 (C-X-C motif chemokine receptor 6)
- MSC (musculin)
- SIRT4 (sirtuin 4)
- MYOZ1 (myozenin 1)
- POMT2 (protein O-mannosyltransferase 2)
- CHRNB1 (cholinergic receptor nicotinic beta 1 subunit)
- VPS13D (vacuolar protein sorting 13 homolog D)
- EIF2AK1 (eukaryotic translation initiation factor 2 alpha kinase 1)
- WIPF1 (WAS/WASL interacting protein family member 1)
- LAMA4 (laminin subunit alpha 4)
- ZFP36L2 (ZFP36 like 2 zinc finger CCCH-type)
- PLAC4 (placenta associated 4)
- KLK11 (kallikrein related peptidase 11)
- PTPN1 (protein tyrosine phosphatase non-receptor type 1)
- VPS37A (VPS37A subunit of ESCRT-I)
- TCP10L (t-complex 10 like)
- TSHR (thyroid stimulating hormone receptor)
- TAPBP (TAP binding protein)
- TNFRSF17 (TNF receptor superfamily member 17)
- EDDM3B (epididymal protein 3B)
- SCG2 (secretogranin II)
- ARHGEF10 (Rho guanine nucleotide exchange factor 10)
- CALD1 (caldesmon 1)
- PLK3 (polo like kinase 3)
- ANXA2P3 (annexin A2 pseudogene 3)
- RAB35 (RAB35, member RAS oncogene family)
- HPSE2 (heparanase 2 (inactive))
- ADCK2 (aarF domain containing kinase 2)
- MFAP5 (microfibril associated protein 5)
- KIT (KIT proto-oncogene, receptor tyrosine kinase)
- CYP2B7P (cytochrome P450 family 2 subfamily B member 7, pseudogene)
- SLC30A3 (solute carrier family 30 member 3)
- SCNN1B (sodium channel epithelial 1 subunit beta)
- GPATCH4 (G-patch domain containing 4 (gene/pseudogene))
- PAPPA2 (pappalysin 2)
- HIF3A (hypoxia inducible factor 3 subunit alpha)
- CABP1 (calcium binding protein 1)
- KCTD17 (potassium channel tetramerization domain containing 17)
- SLC6A20 (solute carrier family 6 member 20)
- FABP1 (fatty acid binding protein 1)
- KATNB1 (katanin regulatory subunit B1)
- FHL1 (four and a half LIM domains 1)
- TRPM1 (transient receptor potential cation channel subfamily M member 1)
- CST4 (cystatin S)
- IRF4 (interferon regulatory factor 4)

Decreased expression (99):
SRD5A3 SPINK4 CBX4 HAUS6 KCNN4 FBXL15 LRCH1 ZFTA TWF2 C10orf95 TCTN1 IL4R H1-5 BAGE TAF1A MAN2C1 ZNF675 CRYZL1 PLEKHO2 NFE2L3 ZNF37BP APOD ASPSCR1 SLC9A8 ARHGEF10L
WLS WDR4 GPC3 H4C4 SYCP2 ANXA1 MACF1 SYBU UBXN6 CEP97 SNIP1 MCTP1 ITPKB SLC44A1 EGR3 IRAK4 RPL39L PER3 JMJD4 TMC5 FBXO2 PRELID3A SLC25A20 TIMM50 PRSS16
ZNF350 SLC16A10 H2AC14 ROBO1 PTPRU GALK1 TRMU HSPB6 PGBD5 AHCTF1 TRPC4AP TCHH COQ6 THUMPD2 HOXC5 POLA1 LAMA3 H1-4 OPA3 POLH CFD LLPH CPAP MAD1L1 ALDH3B1
PRICKLE3 CENPQ DNAH17 LYPD1 GCNT1 SULT1B1 ZNF276 GID4 OPRPN VCPIP1 CHML ENTPD5 PLA2G4C ZNF324 OR7E47P SLC8B1 ZNF442 USP20 DYNC2H1 DCUN1D2 NEK11 LOC100131532 BAG4 ACTR3B
